# CPC005 VCAP 24H-heliotrine-10.0

Organism: Homo sapiens
Source: Enrichr library LINCS L1000 Chem Pert
Set type: genes differentially expressed after treatment with a drug or compound
Resource: https://clue.io/

Up-regulated or higher (18):
ZNF839, ZSCAN12, ZNRF4, ECEL1, CD40, CLCNKB, ZNF93, ZP2, ZZEF1, ZSCAN16, POLR1HASP, ZYX, ZNHIT1, ZPBP, ZNF84, ZRSR2, LAPTM4A, CDK10

Down-regulated or lower (9):
- COMMD8 (COMM domain containing 8)
- RECK (reversion inducing cysteine rich protein with kazal motifs)
- CBX8 (chromobox 8)
- ABHD2 (abhydrolase domain containing 2, acylglycerol lipase)
- BCAT2 (branched chain amino acid transaminase 2)
- BMAL1 (basic helix-loop-helix ARNT like 1)
- CRELD1 (CRELD disulfide isomerase 1)
- DPY19L2P2 (DPY19L2 pseudogene 2)
- CNOT4 (CCR4-NOT transcription complex subunit 4)
